# GSE161825 1 V 0 TIPRANAVIR HUMAN

Organism: Homo sapiens
Source: Enrichr library RummaGEO DrugPerturbations 2025
Set type: genes differentially expressed after treatment with a drug or compound
Resource: https://rummageo.com/

Up-regulated or higher (600):
ARHGAP25, NLRP4, LCORL, TSPYL2, ARL13B, ERRFI1, NAMPT, MUS81, ALDH1L2, IER3, SEPSECS, SLC34A2, TOM1L1, SLC43A1, PEX11G, ZNF516, UPP1, MEF2A, ELL2, ABCB1, ZDBF2, CCNH, DOK2, ZFYVE16, MFF,
NABP1, TGIF1, KYNU, GBP7, UAP1, CFB, HSPA5, MYO6, SRGAP2B, GORAB, CAMK1D, SGTB, JADE1, NSD3, TDRKH, SERINC1, TRIB3, SLC1A4, PGAP1, JMJD1C, FAM76B, ATP2B1, R3HDM2, MCCC1, ZFAND3,
TIPRL, FKBP14, SPATA31H1, N4BP2L2, CREB3L2, DIAPH3, SARS1, SNURF, CSNK1A1, DSCAM, SMARCA2, ZNF580, HMGN2, LYRM1, ATF3, DMXL1, MIB1, SESN2, EXOSC1, TMEM39A, LIX1L, SGO1, LAMC2, COG5, AKNA,
KMT2A, NMRK1, SEC63, NAPB, ANK3, CEBPG, TMEM263, MYO15B, HID1, KRCC1, PTPRT, FAM204A, C11orf68, CCL20, USP11, AIG1, STRBP, DHDDS, CRACD, TJP1, RAB3IP, C9orf85, ANKRD28, TULP3, SRGAP1,
PTPRK, IRAK2, DOCK6, MON2, UNC5CL, FAM199X, DNAAF9, KIF1A, STX5, SMIM19, HDAC5, CBY1, JMY, ZNF133, TNP2, FRAS1, ANKRD36, DTWD1, H2BC15, EXOC1, CCDC50, TCF12, TCHP, VPS13C, IBTK,
BCAT1, PEX26, MMAB, ATM, NEK1, HMMR, CBL, LMO4, DLGAP4, H2AC6, SLC6A9, STIL, DAB2, WARS1, HEATR9, TMOD2, DEMA1, PJA2, ZBED3, CNTNAP1, DNAJA4, VMP1, HSPA1L, PLAU, GOLGA2,
CARS1, KIAA0586, CTIF, DDIT4, ALMS1, PABPC1L, RREB1, USP33, GTPBP10, GAB2, DYNC2H1, SMARCC2, TNFRSF10B, CPNE1, ZFC3H1, MLH1, SALL4, GPSM2, MBNL2, WDR41, CEP55, UVSSA, CEP83, CABYR, KIF2C,
COPA, SYVN1, ASPM, LPIN2, FBXL13, C17orf107, SH3BP2, SLC39A14, PLPP5, TRAF1, IL18, WDFY2, SLC35E2B, IQGAP3, DNASE2, SLC25A37, TAX1BP1, RAB39B, ZNF311, OSBPL9, CLCN3, AAK1, RBBP9, FAM24B, MARF1,
CLDN1, APLF, SLC35D2, TOPAZ1, AP1AR, OCLN, PPP2R5E, ADD3, COL4A5, ATG13, COL4A3, MTHFD2, RB1CC1, RUBCN, AREG, TNFRSF9, NINJ1, CSGALNACT1, CD99L2, LPXN, KDM5D, ARFGAP3, POC1B, NUDT6, SAV1,
TNFAIP8L2-SCNM1, FAM135A, FAM241A, NSD2, CEP57, CCDC188, TTC39B, TUBG2, TRAPPC13, JAK1, PDE8B, NKX2-8, ARHGEF2, SEPTIN6, CHD6, IMPACT, HECA, AFDN, H1-0, ANK2, CASC3, SGMS1, ZNF521, TBC1D17, TRANK1,
SOHLH1, ENAH, ABCC9, FAM149B1, CFAP73, POLR3C, DMAC2L, PIP5KL1, CCDC122, FRA10AC1, GOLGA6L9, G2E3, CCDC186, PCM1, LYRM9, TP53BP1, HSPA1A, H2BC11, CCPG1, GPT2, PIK3C2A, GFPT1, DNHD1, SEPTIN14, WDR45,
PARP8, RBCK1, AKAP9, CEMIP, RUMY2, HOXB9, PRKCI, SMC1B, RNF115, ZFAND6, ACAD11, TNIK, CPLANE1, TMEM128, TTC23, SHOC1, CFLAR, SLC16A13, BTG1, PTER, KDM7A, YPEL2, STAT3, TUBE1, GAP43,
BET1, NFIL3, PGM1, MYO10, SLC17A8, GABARAPL1, MYL5, CDC25C, SRGAP2C, CDK5RAP2, SZT2, PAAF1, PTPN13, SOD2, ESRP1, CKS1B, LONP1, STC1, ERN1, EPRS1, BSPRY, POLR3GL, NFE2L1, PCK2, PCDHB11,
ERICH2, CXCL1, CXCL8, NBPF14, SEPTIN10, HS6ST2, TCEAL6, GARS1, SUMF2, CNKSR3, NBPF12, MARCHF8, LIAS, SLC38A1, PSPH, GABBR1, USP53, XRN1, ZNF627, LMBRD2, USP45, GOLGA8B, MYEF2, FIBP, KSR1,
TEP1, LARP6, DNAH14, WLS, ZNF483, USP47, NBEAL1, RPL39L, CDC73, RNFT1, LARS1, SRCIN1, HDAC6, CCDC174, ZNF496, NBPF11, CARTPT, PCNX2, TRAF3IP2, MARS1, ITPRIP, SIN3A, HMGB2, OSBPL7, MARK4,
BRCA1, GRAMD1B, GTPBP2, SLC44A2, COQ5, TFB1M, NDC80, SLC68A1, CTDSP2, FAAH2, DENND3, PPP1R3E, ABHD14B, KLHL24, EGFR, HPS3, EXPH5, FANCD2, RFX5, NR4A1, GPR75-ASB3, INPP5J, C5orf34, DCAF10, RPS6KA2,
HSPA13, PIGO, GLG1, DNAJB1, TCEA1, OR6K3, CREB5, MEPE, LCA5, GRB7, FLOT1, FBXO27, HSPH1, PMS1, NEIL3, TRIM25, ECE1, PHF3, ATXN2L, VSIG2, ANKMY2, UBXN7, SLC4A7, PTGR1, ELOVL5,
VPS13B, CD177, SAMD8, PRDM8, LLGL1, ATF6B, SH2B3, PARP2, BORA, REEP4, CHD3, CDKN3, RUMY3, PTPN12, LMO7, SRGAP2, PHLDB2, AFF4, ZNF397, PFKFB2, CCDC88A, STPG1, ICAM1, SNPH, ACP7,
SOCS4, ZCCHC7, MOCOS, BEX2, CEP192, FGF13, FBXO42, ZBTB21, ANO10, AARS1, EXOC2, ABLIM3, FCHSD1, KLHL12, HSPA6, OGT, BRAF, LURAP1L, ACBD3, PPM1E, TBC1D32, DDIT3, HSD17B7, DNAJB2, ZNF449,
MCMDC2, IFT80, WSB1, SEC22B, ETV5, SASH1, DUS4L, HERPUD1, TSPAN5, NFKB2, ITPKA, MICAL2, MAP1B, VWDE, POC5, MPV17, STXBP1, HSF2, CXCL3, EZH1, DUSP5, TAC4, GMNN, ZKSCAN1, LRRFIP1,
KLHL5, ZNF44, SPOCK3, KIF14, MARK1, AHI1, ZC3H7A, RCOR3, PHLDA1, SLC7A1, UACA, CTC1, GTF3C3, BNIP3L, ADM2, DMGDH, CCNA1, STAT5B, METTL5, TBC1D15, CCNB1IP1, BLTP1, PDCD4, SLFN5, TMF1,
SLC9A8, HLTF, ZC3H12C, SUCO, IFT57, H2BC5, RUMY4, DNAJB9, NIT1, DYNC1I2, ELAPOR2, CCDC14, NDE1, PTCD2, TUBB2B, ASNS, TMX3, SLC38A2, CEP70, MSH5, MT2A, BCL2L13, RWDD2B, EREG, ADAM17,
MT1X, TP53, RO60, NEK3, C5orf63, NBR1, ZER1, RSF1, GLS2, USO1, DMXL2, STIM1, WBP2, NPC1, FOXL2NB, ZFAND1, AXL, MTMR3, SNX24, SEC24D, SMARCA1, ZSCAN30, LIF, MMP1, NFKBIL1,
KRTAP11-1, POGZ, CSRNP2, AGTPBP1, RAB3GAP2, BAZ2B, XBP1, CDK5RAP3, ARMCX1, TSEN15, SETD5, DHRS7, OSBPL6, TRMT10B, SEC14L3, CXCL2, DST, CD47, PPP1R15A, SLC7A11, HAX1, ZNF827, NIBAN1, SRP54, PTPDC1

Down-regulated or lower (1250):
TIMM17A, NPC2, HNRNPK, RNF40, RPL36A, PRKAR1B, LARGE2, CLN8, TRIM16, RPL28, XPO6, MXD4, ATP5PF, ZNF668, POLDIP2, SLC22A23, HNRNPR, SFXN4, PSMD1, PDXK, FGFR1, ENTPD7, JPT1, MED4, LPCAT1,
FAM171A1, PCSK9, VWA7, TNFRSF21, TMED2, DAD1, TMEM185B, UTP18, AQP3, PUF60, ATF4, ELOVL1, FBXO45, B3GNT5, LBR, ARPP19, STX1A, TMEM64, HSBP1, TMEM248, PTGES3, MAML1, DHX15, ST14, WDR82,
PIP4K2B, STARD7, HMGB1, HNRNPA1, CCDC142, NELFCD, INTS3, MGAT4B, CCND3, DNTTIP2, MYORG, RPL27A, EXOSC2, RPL4, CLSTN1, MCM6, SETD1B, TRIP13, TUSC3, HYAL2, EFHD2, KPNA2, RBM17, FKBP9, DYNLL2,
RPN2, PKM, KAT2A, SHQ1, PDCD7, RPS12, TSPYL1, MKNK1, FUT4, GALP, ADPGK, EI24, KCTD12, HIRA, SLC22A5, ETF1, SLC39A6, TONSL, TIMM8B, HLA-DOB, SPCS3, CTSA, GTF3A, MED24, AMOTL2,
CCT3, DEGS1, RPL11, GTF3C1, ABCF2, URB1, MDH2, NOLC1, PRAG1, TARS3, DDX5, NDUFA10, RPUSD1, TMEM109, CAV2, DCTN5, HRNR, TMED3, ALG12, GSR, E2F3, RSU1, CERCAM, TNFRSF10D, NAPSA,
CASP3, FZD5, IFITM2, PHF5A, S100A10, SLC71A2, NEFM, TARDBP, AFG3L2, MRTO4, SERBP1, PRPS2, SLC20A2, WASHC2C, ERGIC1, VDAC1, PSMC2, IPO13, SLC35B4, LTBR, RNF213, QDPR, FBXL6, CPSF7, HNRNPF,
SLC41A1, GFRA3, EFTUD2, MAN1A2, HNRNPH1, PGK1, SF1, LRRC14, BZW1, IMPDH1, RIC8A, MTA2, ADPRHL1, VDAC3, CTNNB1, NQO1, AEN, DLG1, ZNF229, CHERP, VPS72, MLLT1, DDX54, UHRF1, POMP,
DDX3X, PGAM5, DUSP4, MANEAL, TMEM115, EIF4A3, PSMB1, DEAF1, TUBB3, CPNE3, SC5D, NPPC, MICB, EFCAB14, VWA1, PLPP3, LRRC41, RBP7, RAVER1, DDX60, SHC3, MRPS18B, TNPO2, KIAA0930, INF2,
DICER1, FAM217B, TXNDC17, SMPD4, VMA21, PHLPP2, C1D, RAB35, SF3B4, FHL2, NDUFAB1, VIM, UQCRFS1, ZC3H7B, IDI1, UBN1, HEXIM1, DHCR24, RBMX, POLR2L, DIMT1, PSMB3, EEPD1, MYD88, ITPKC,
MAP2K3, NACC1, ATP11A, SRSF6, ABCB6, SRF, EXOSC10, TOR3A, NDC1, TYSND1, HIPK3, NUP214, TESC, ECHDC3, RANBP1, API5, IFFO2, RACK1, KDM2A, PPP1CC, ACTG1, TRAP1, ADM5, CDC50B, MAPK7,
RXYLT1, FKBP10, HSP90AB1, KMT2D, RRP1B, LEMD3, SQSTM1, ATAD3A, ZNF407, ZNF296, TUBA1C, MTARC1, STEAP3, NGRN, SZRD1, TRAM2, CCT7, MCM10, MACROH2A1, SLC6A6, S100A14, RPS8, PPP1R8, CNTN1, ITGA2,
MYBBP1A, TTLL12, BAIAP2, BRD2, ZFP42, PPIF, POLR2H, CBR1, GTF3C6, ANXA11, MFN2, FAM3C, SERTAD1, MYLIP, MVK, FABP5, SIRT2, MYC, HEXB, TMEM184A, MFHAS1, EP300, CASP2, PRDM15, PLK2,
HNRNPM, S100A2, TFDP1, KANK2, ILF3, PDE12, YOD1, SYNGR2, POLDIP3, ZYX, EIF4A2, SCO1, GFM1, AHNAK, TTI1, EIF2S1, CDC25A, PYDC1, EWSR1, MTSS2, PRSS57, ALYREF, PEBP1, ALDH3A2, VCP,
ESPN, SFR1, C6orf141, PSMD11, NPEPPS, AASDHPPT, PCGF3, HCCS, B4GALNT1, SLC29A4, UTP20, TXNL4A, HNRNPUL1, POM121, ADAM9, TMSB4X, MPRIP, LRWD1, SACK1A, GCN1, DDX39A, MGAT5, MCM7, TP73, OSGIN1,
CALM1, MGME1, GOLM1, FN1, ZMYND19, UBFD1, SORD, CALR, CCT6A, ZNF276, SCD, SCAMP5, BCCIP, PSMC1, NXF1, DKK1, THBS1, CALHM2, FJX1, YBX1, NUDC, EPHX1, TICRR, WRNIP1, IL1R1,
CMTM4, COL11A2, NOP16, NDUFB11, RPLP2, RAN, TCTN3, TNRC6A, NUP50, LRRC47, CDCA4, SELENON, PPP2R1B, PLEC, SLC19A1, EMILIN2, CTBP2, SLC29A1, NSD1, TRIM28, DDX56, ANGEL1, SPPL2A, SAFB2, UNG,
TPRN, UBE2G2, SREBF2, SELENOT, ZNF574, MBNL1, CCND1, VAMP3, H2AX, TPM3, CERS2, RRM2, GPX3, TFAM, RHOA, KRT8, EHBP1L1, ERCC3, DGCR8, EPHA4, PBDC1, CENPX, NCEH1, B3GALNT1, CRABP2,
EIF5AL1, MISP, TRIM4, ZDHHC5, GINS2, ZNF7, RPS21, NME1, AKR1C3, RBM3, MRC2, RIN1, EIF4E2, PTGER4, USP7, GCLC, MCM5, ABR, SLPI, TCTN2, LPIN1, FOSB, SMYD2, UBE2L3, DKC1,
SLC10A3, C8orf33, NFE2L3, ENY2, YTHDF1, EIF4G2, NUTF2, IPO4, SEMA3G, TCOF1, PSMB7, TAF5L, COL14A1, YWHAZ, FASTKD2, ZNF143, MUL1, BCL9L, NRIP1, MRPL16, EPDR1, RCC1, UBTF, PLXNA1, G3BP1,
RAB7B, ATP6AP1, PPAN-P2RY11, DUSP7, SHPK, TOMM22, RPL6, LAP3, DPY19L1, S100A11, BCAM, ATAD3B, SRSF2, GTF3C2, ABCC4, SNRPD2, CEBPA, GPN2, TPM4, CYB561, POLR1G, FASN, FEN1, PCBP1, MRS2,
ANP32B, EXOSC6, EIF1AX, PDSS1, GGA2, EEF2, SFPQ, CPM, SMAP2, NOP56, G0S2, RTKN, SLC71A1, ZFY, MAN2B2, PGAM4, TSLIG3A, MYL6, NPTN, EIF4EBP2, ZNF335, MRPL30, ASF1B, PCNA, NFKBIA,
LETM1, TMEM201, LPCAT4, NUP85, FAM111B, TYMS, RPL7L1, COA4, XRCC6, LSM3, SCNN1A, SELPLG, SGSH, IGFBP3, PRCC, TOR4A, FUBP1, P3H4, CLDN4, CAVIN1, ATP5MC3, CTSB, ADAM15, RAB34, PHB1,
TPCN1, ABT1, BRI3BP, ERVMER34-1, PITHD1, DTL, PNO1, RPL7, FUS, FBXO5, GPAT4, ELAC2, FASTKD4, DUSP12, SUB1, SLC35B2, CD59, ATP13A3, CAV1, FAT1, RPL29, TAOK2, PAXIP1, WDR33, NUP62,
HNRNPAB, CCDC86, FBXO21, MARCKSL1, U2AF2, TKT, MCM4, PM20D2, RPL31, MAPK13, POMT2, TIMM8A, FBXW10, IMP4, SMIM15, EGLN3, TET3, PRDX1, RBM15B, BRF1, PRPF4, CTSZ, PPA1, APRT, MOGAT2,
FLII, HGSNAT, NPLOC4, BTBD1, ZNF559, AARS2, REEP3, GMNN, ARMC5, CNN2, LDLR, TNS3, CD74, DTX4, DGCR2, HNRNPDL, POLGARF, AKT1S1, SRSF8, YLPM1, SMARCD1, EIF3A, UBAP1, NUFIP2, PDIA4,
C1QBP, BICD2, RPL23A, NPR2, PPP2R1A, AIF1L, WDR5, PSMB5, EIF3B, SLC25A15, UHMK1, PSMA1, MAP3K14, CD276, P4HB, USP22, IPPK, ASS1, MYO19, EEF1D, PSMA3, TRIM60, JCAD, WWTR1, RDH10,
MTCH1, PSMC3, SLC7A6, CLUH, PTMA, NUP210, DBNDD1, PRDX4, SON, CSKMT, ARF1, PES1, POLR3A, ADISSP, RAB1B, S100A4, ARHGDIA, ING5, RPL21, RPL38, CARS2, DUSP3, TIMM22, EBNA1BP2, MMP15,
CTSC, MTHFD1, NECTIN2, EIF4G1, MAT2A, PHRF1, MFSD1, SLC46A1, RBM12, CPNE7, SDC3, MTMR1, KDM2B, SFTPB, SF3A1, PPY, RHOD, SURF6, TPD52L2, NOL11, POLR1D, SUMO2, TAX1BP3, UBA52, POLE,
MALL, ZNF207, ZCCHC3, ATP1B3, NACA, INTS2, MYL9, SRSF1, METTL9, GLRX3, PRSS23, BPNT2, WNT7B, ANKLE2, POLR2B, SDHD, USP32, TOR1B, SLBP, NETO2, AP1S3, TSPAN3, E2F4, DDX51, GPRC5A,
POLR2C, GNPDA1, IGBP1, RPS23, FAM120A, VAMP8, SAFB, RPS25, ADAR, MICOS10-NBL1, PPP4R1, KLHL21, AP2M1, TUBA4A, ITGB5, PPP3CA, LSM7, GNL3, TM9SF3, AIFM2, CLTB, MEST, GALNT2, CHST15, ATF5,
VKORC1L1, SAR1A, NOP14, HMGB3, EIF4H, RAD23B, L1CAM, FGFBP1, UQCRH, HEATR3, VSIR, DNAJC5, SYNM, MAZ, YTHDF2, UXT, PMPCA, CIAPIN1, ZNF544, METAP2, NDST1, DYNLL1, UBL4A, TGFBRAP1, RPL19,
NLRP2B, ATP5F1C, ZBED5, LOC112694756, HRAS, ZC3H18, ACTN4, NACC2, NR2F2, GJB3, NRF1, TOMM20, SRMS, PPIA, SMG9, HTRA1, RBM14-RBM4, COLGALT1, AGAP3, SCO2, OPCML, EZR, RORA, SLC25A3, WDR43,
LDHA, IL6R, RFC5, MYH9, TRIB1, PSME3, NPM1, VARS2, GTF2I, TPI1, DNAJA2, KPNB1, HS6ST1, ANAPC15, EIF5, TGFBR2, OST4, CC2D1B, AREL1, ADM, HCFC1, AHCY, RAB11FIP1, PRORP, BIRC5,
PERP, GSN, ABCB10, IGFBP4, LOC102724428, NUP153, DHX9, LRFN4, GEMIN4, DNAJC9, EIF4B, TRIM47, ZHX1, SNX6, ITPRIPL2, B3GLCT, MPDU1, PCDHGA5, ZNF512B, H3-3B, SKI, TOMM40, SEZ6L2, MRPL50, ERGIC2,
DDX3Y, KRTAP2-3, CENPO, EIF4E, WDR1, TUBB4B, PODXL2, DNAJA1, RHOB, CSK, CORO1C, ATP6V0E1, PLAGL2, RNF130, HMOX2, SLC5A3, IL27RA, GPX7, SMC1A, ESRP2, LAMA2, HSD3B7, OGFR, CRIP2, ADGRA3,
URGCP, YWHAG, TWNK, TFRC, OAT, SDC4, HSD17B10, TOMM5, POLR1B, POLR1A, SELENOW, GLB1L2, PADI2, LHX1, EIF4A1, EIF2S3, PDLIM2, TARBP2, NONO, UFC1, ATP6V1G1, SYS1, PPARD, ISG15, DDX23,
SQLE, PSPC1, EDN2, ARMC7, OAS3, TUBB6, PSMC3IP, IBA57, LRRC59, DPH2, GEMIN5, RPL14, MRPS25, CARNMT1, DNAAF5, MRFAP1, YWHAE, IFI6, CBX3, DHX33, RFWD3, LYAR, SPSB1, ATP5MJ, APLP2,
ADI1, NPTX2, KLHL42, FTSJ3, ATP5F1B, KHK, MORF4L1, ITGB1BP1, COL9A3, CTSD, PIGW, RBM8A, SLC25A22, SCARB1, RPL35, WDR77, GPATCH4, CLSPN, CUL3, HGH1, ORC6, SLC5A6, PHLPP1, SLIT2, LRP11,
RNPS1, ARAF, TLCD3A, OASL, TNFRSF1A, PIK3R2, SAP30BP, FGFR3, HSPD1, RNF216, AHNAK2, ACOD1, DDB1, BRF2, WSB2, PLEKHB1, FURIN, IRS1, CTPS1, HMGCS1, TMBIM1, RPL15, MYBL2, KDELR1, SLC12A2,
H2BC12, CEMIP2, SCAF1, LRR1, ZBTB40, LY6K, SERINC5, VCL, NAT8, TMEM41A, BRD1, DHX37, ATP5MK, NETO1, DONSON, LAMA4, NMT1, LDHB, RPLP0, GM2A, ATP2A2, COA7, UNC119B, DNAJC11, PAICS,
UMPS, ATP1B2, AGPAT3, CETN2, NOL12, MX1, RCN1, RBM4, TSPAN31, GRWD1, ICMT, DIDO1, TXN2, RPL7A, CNBP, TMPO, RIOK1, CIAO1, MBTPS1, UPF1, PRPS1L1, DAG1, KLF4, SLC6A8, DUSP14,
FOSL2, DMPK, FAM32A, MAPK1IP1L, CCDC137, TAGLN2, FBXO9, PRDM10, ENTREP3, LAD1, NIBAN2, CAPN8, ENDOG, AKAP12, CCAR1, SRXN1, FADS2, TRIOBP, TRIM14, POLE3, IMPDH2, DAZAP2, HTR1D, ZBED1, HSPA8,
MRPL20, FZD6, PPRC1, DUS1L, ATP6V0D1, PSMB2, CCNQ, KLF6, UBA1, IFIT1, FBLN5, MAB21L4, CDCA5, TMSB10, MSH6, SH3GL1, LYRM2, KRT80, PRPF8, AKT1, NUP188, UBE3C, RRS1, DGKG, NECTIN1,
UBR7, KRT19, CTSF, EVC, POLR3K, ALDH1B1, SUPT6H, WDR81, HAS3, LONRF2, ATP5PB, LRPAP1, NOB1, COX5A, TPST2, SPNS2, CTTN, PSMD12, TCF19, INTS5, LGI3, INTS8, SMG5, C11orf98, KCTD5,
LRP8, TTC38, NOL6, CAPN2, ASB6, CLPTM1L, LARS2, AUP1, SLC25A5, RBM38, LMNB1, COX7A2, LRP5, ZCCHC14, PROS1, PTBP1, TACSTD2, LARP1, TSR1, ZDHHC6, CCT2, SGTA, PREB, MIURF, LTBP1,
LTV1, AGO2, IFIT2, MCM3, B3GALNT2, ZDHHC7, FKRP, ZFYVE21, TOB1, SPINK4, PITRM1, CSTB, ZNF367, RPLP1, RANBP3, AKAP1, CTNNA1, IRAK1, PHGDH, UBQLN4, RTF1, MICAL3, MRPS34, KHSRP, KRT18,
TOLLIP, SYNCRIP, SLC38A1, MAPRE1, RPS7, MYEOV, RUNDC1, TXNL1, LANCL2, PABPC4, EDEM3, CGN, UBE2O, AKAP8, TIMP2, THOP1, DIAPH1, NTS, L3MBTL2, NSUN2, CDC42EP4, PSMD2, KRT15, SNRPF, MSLN,
NRBP2, MMP28, UBAP2L, UBE2N, CS, PALM, CALM3, SLC22A17, ZNFX1, ADRB2, NDUFAF4, BAG1, RPS5, NIP7, MARVELD1, GTPBP4, ZCCHC2, DNMT1, BCLAF1, CD46, ENO1, ILF2, PPP2R3C, F3, SVOPL,
INTS15, CENPB, RNF4, PLEKHG3, JPT2, NSMF, PI3, CALM2, YY1, GUCD1, PTGES, ACOX2, SNRPG, SYT12, BTBD6, GRSF1, COPRS, WDR20, EHD1, DDAH1, TMEM59, IPO5, EIF2B1, AAR2, TOMM6,
MAP2K2, ADSL, MST1R, CDKN2C, RAB5IF, KIAA1191, TGFB2, FLNA, COXFA4L3, CLIC1, SREBF1, DLAT, EEF1A1, NRDE2, POGK, USP38, GAPDH, MESD, APLP1, CLCF1, LZIC, FECH, PTPN1, SEPTIN9, DGKZ

Study: GSE161825
